Organism: Homo sapiens
Source: Enrichr library Sciplex Drug Perturbation Signatures 2025
Set type: genes differentially expressed after treatment with a drug or compound
Resource: https://jaspar.elixir.no/

Up-regulated or higher (500):
ABCA12, ABCB9, ABCC1, ABLIM1, ABTB3, ACLY, ACSL3, ACTG1, ACYP2, ADAMTS17, ADAMTS6, ADCY5, ADCY9, ADGRG6, ADGRL1, ADGRV1, ADIPOR2, AFF1, AKR1C2, ALDOC, AMN1, ANAPC11, AOPEP, AP1M2, APLP2,
APMAP, AQP3, AREG, ARF4, ARHGAP12, ARHGAP18, ARID5B, ARL6IP5, ARL8B, ARMH1, ATP2B4, ATP5PD, ATP6V0D1, ATXN1, AUTS2, B4GALT5, BASP1, BCAM, BCL2L13, BLVRB, BMERB1, BMPR1B, BRWD3, BZW2, CALCR,
CALM1, CALM3, CALR, CAMK2G, CBFA2T2, CBX4, CCDC57, CCDC83, CCNYL1, CDH18, CDK5, CEP290, CERK, CERS4, CGN, CHST11, CLEC3A, CLIP2, CLMN, CLU, CNIH4, CNN2, CNNM4, COBL, COBLL1,
COL26A1, COL4A5, COL4A6, CORO1B, COX6A1, CPEB4, CPNE4, CRIM1, CRYBG1, CSRP1, CSTB, CTNNBL1, CTNND2, CTSH, CTTNBP2NL, CYTH3, DAAM1, DAPK3, DBI, DCBLD2, DEGS1, DENND2C, DFFA, DHRS2, DKK1,
DMXL2, DNAH14, DNAJC1, DNAJC15, DOC2A, DPCD, DPEP2, DPYSL2, DRAM1, DSCAM, DST, DSTN, DTNA, DYNC1LI1, EEA1, EEF1A2, EFNA5, EGFL7, EGLN3, EGR3, EIF3H, EIF5B, ELF3, ELL, ELOVL6,
EML2, EML6, ENPP1, EPB41, EPB41L5, ERBB4, ERC2, ERCC2, ERN1, ERRFI1, EVI5L, EXOC6B, EXT1, EZR, FAM120AOS, FAM184A, FBXL18, FBXO36, FERMT2, FGD6, FGFR1OP2, FILIP1L, FKRP, FLNA, FLVCR2,
FN1, FNDC3B, FOXN3, FOXO3, FOXP1, FRYL, FTL, FUCA1, FUT8, GAB2, GALNT3, GAPVD1, GCAT, GDF11, GDPD1, GHR, GIPC1, GM2A, GNAI2, GNS, GPR137C, GPR153, GPRC5A, GRB14, GRHL2,
GSR, H2BC8, HEBP1, HERC4, HIF1A, HIP1, HIVEP2, HLTF, HMCN1, HNRNPH1, HSDL2, HSH2D, HSPB8, HYCC2, IDH2, IKZF2, INVS, ISG15, ITCH, ITGAV, ITM2C, ITPR2, JAZF1, JPT1, KANK1,
KAT2B, KDM5B, KIAA0513, KIAA1217, KIF5C, KITLG, KLF5, KLF6, KLHL29, KMT2C, KMT2E, KNTC1, KPNA4, KRT10, KRT19, KRT8, KRT80, KSR1, KYAT1, KYNU, LDAH, LEO1, LGALS1, LGALS3, LIPH,
LMNB2, LMTK3, LOC102724023, LPIN1, LRBA, LRP11, LTBP4, LURAP1L, LYPD6, MAL2, MAP1B, MAP1LC3B, MAP3K3, MAP3K5, MAPK10, MARCHF9, MARCKS, MARK2, MAST4, MB21D2, MBNL2, MCL1, MDK, MED13L, MEGF9,
MGLL, MLLT3, MNAT1, MOSPD1, MPP2, MT2A, MTFR1, MTHFR, MUSK, MYH14, MYH9, MYL12B, MYO1B, MYO6, NABP1, NAV1, NBEA, NCAM2, NCEH1, NCOA3, NCOA7, NECAB1, NFE2L1, NME7, NQO1,
NR4A1, NR6A1, NRBP1, NRM, NSMCE1, NT5E, NUBPL, NUCB1, NVL, OLFM2, OSBPL10, OSBPL8, OSGIN2, OTUD7B, PALLD, PAPSS2, PARD6B, PAWR, PCDH7, PCYOX1, PDE7A, PDK3, PDLIM5, PEDS1, PGCKA1,
PGPEP1, PHF21B, PHTF2, PICALM, PKD1L2, PLCXD3, PLD3, PLEKHM3, PLOD2, PMEL, POLI, POLR2L, PPFIA1, PPM1E, PPM1G, PPM1K, PPM1L, PPP2R2A, PPP2R5E, PRCP, PRDX1, PRKG1, PSMD8, PTGR1, PTK2,
PTMS, PTPN12, PTPN13, PTPN14, PTPRK, RAB10, RAB11FIP1, RAB29, RAB8B, RABAC1, RAD51B, RARG, RBM47, RERE, RHOC, RIMS2, RNF114, RNF24, RNF43, RNFT2, ROBO1, RORA, RPL37, RPL3L, RPLP1,
RPS6KB1, RTN2, RTN3, RUNX1, S100A10, SAMD12, SAMD4A, SAMD8, SBNO1, SCAP, SCAPER, SCD5, SCPEP1, SELENOI, SEMA4D, SEPTIN11, SERPINE1, SFTPA2, SGCG, SGPP1, SGSM1, SH2D4A, SHROOM3, SIRT2, SKAP1,
SKIC8, SLC12A2, SLC25A1, SLC25A12, SLC2A6, SLC38A1, SLC38A9, SLC41A2, SLC44A2, SLC6A14, SLC9A1, SLCO3A1, SMARCD3, SMYD3, SNX27, SNX29, SOCS4, SOX13, SPATA17, SPTBN1, SPTSSB, SQSTM1, SREBF1, SRGAP2, SSBP2,
SSBP3, ST3GAL1, STAM2, STAT1, STK39, STOM, STT3B, STX12, STXBP1, SUPT3H, SUSD4, SWAP70, SYDE2, SYNJ2BP, SYNPO2, SYTL2, TANC2, TBC1D9, TBCE, TCF7L2, TEAD1, TEX14, TGFB2, THEM4, THRB,
TIMP2, TIMP3, TKT, TMEM45B, TMEM67, TNFAIP8, TNFRSF10B, TNFRSF11B, TNFSF10, TNS3, TOM1L2, TPD52, TPM3, TPM4, TRAFD1, TRAK1, TRAK2, TRAPPC1, TRERF1, TRIM14, TRIM2, TRIM37, TSC22D2, TSPAN15, TTBK2,
TTC28, TUBA1A, TUBD1, TUT7, TXNIP, TXNRD1, UBE2H, UBL3, UBL4A, UBR1, UBR4, UGDH, ULK4, USP32, USP53, UTRN, VAV3, VCL, VGF, VKORC1, VMP1, WAC, WASL, WDR44, WDR7,
WDR89, WSB1, WWC3, WWOX, WWTR1, XKR6, YEATS2, YIF1B, ZBTB10, ZBTB20, ZBTB46, ZCCHC14, ZFAND1, ZFP36L1, ZFYVE28, ZKSCAN1, ZMYND8, ZNF217, ZNF235, ZNF516, ZNF611, ZNF627, ZNF703, ZNFX1, ZNRF1

Down-regulated or lower (500):
PPP1R13B, CENPE, PITPNC1, SMCHD1, RSF1, YLPM1, NXNL2, BPTF, XPO1, XRCC5, ASPM, CASK, PA2G4, FOXK2, PDZRN3, RNF216, CELSR1, ZNF106, ETF1, BTBD7, SCD, CPA6, SEMA3C, RABGAP1, ENOSF1,
SETD5, GALNT10, MAGI3, PBX1, TMCC1, CDV3, SETD2, RANBP17, RPLP2, COMMD10, PBX3, COP1, KAT6B, MAML3, GAPDH, MAP4, AGR2, SULF2, STAG2, GON4L, CELSR2, PKIB, SKA2, GTF2I, STRN3,
RTN4, RGS3, BIRC6, INPP4B, ATXN7L1, NF1, GNB1, RAB22A, SASH1, GRID1, GABPB2, SND1, SMURF1, SRSF4, CAMKMT, UBE2D2, RBM33, GGA2, GPC6, TNRC18, MYO1D, SH3D19, ARID4B, BDP1, STRBP,
PAN3, SIPA1L1, PRKDC, PDE8A, BMPR2, PPIB, PDXK, DNM2, HUWE1, RPL12, R3HDM2, RPL5, YWHAE, HNRNPUL1, IRS1, RPL6, EHMT1, RSRC1, MYO5C, H2AC6, ARL15, PRRC2B, FANCI, UBC, ASAP1,
RPS8, ZMYND11, ABHD2, FGF13, CENPP, SERBP1, RPS3, SIPA1L3, BCAS1, FUS, SYT1, ENO1, H1-10, NEBL, LNPEP, TRIO, CDR2, TBK1, IGFBP5, HLCS, RPS11, MAST2, MCCC2, NIPBL, PTGES3,
TXN2, ASH1L, TTC17, GNAQ, LARP1, STXBP5, HMGN1, GOLGA4, MBTD1, MALRD1, PLCB1, RPL29, CBX5, MAPKAP1, ZMYM2, TUBA1B, CHD1L, HACD2, AK1, RNASE3, RPL35A, RPL7A, GTF3C1, VCP, MREG,
NCOR1, TMEM164, BMPR1A, SENP6, NCOA1, ZNF148, SPG11, MAP7, NPLOC4, GNAS, ZCCHC7, PRKRIP1, OLA1, INTS2, RALGPS2, PKM, ATRX, GATA3, MBD5, PPP1R12A, ERBB3, EPCAM, FBXL17, REST, TPX2,
MLPH, FNBP4, DIDO1, DTNB, CCDC170, SMG6, RPL30, GPR107, ARSG, PUM1, AKAP13, PLXDC2, TRPM7, RAD9A, CSE1L, DSPP, KIF20B, SUMO2, PPP6R3, ARB2A, MLEC, PPP4R3A, WNK1, DDX6, PPDPF,
CLPTM1, BRI3BP, VAV2, GSE1, TBC1D5, DDX56, CCSER1, RPS2, CUL1, ZFHX3, FANCA, MAP4K3, RGS6, TET2, THSD4, ADAMTS19, FKBP4, CLSTN1, CAMSAP2, PTPRG, PUS7, GFRA1, BRWD1, HNRNPA1, NRDC,
ARSD, ERBIN, BAZ2B, FBP1, FAM193A, SIDT1, THOC2, PTGES2, ECPAS, SETDB1, MGMT, PARD3B, CMYA5, ZNF609, ANKRD11, ZDHHC20, BSG, SREBF2, DCDC2, SF3B3, AGAP1, EIF4G1, ELP2, TAF7, ZNF638,
EIF3B, JARID2, MACF1, DOCK1, SLC2A10, TFF1, PSPC1, TTC3, ANP32B, ACBD6, GPATCH8, NUP160, MTDH, PIEZO1, RABL6, MAVS, FREM2, PATJ, KMT5B, USP34, KPNB1, ELAPOR1, CLIC4, IQGAP1, SYNE2,
TOP1, GLG1, GMDS, TUG1, CEP350, HNRNPC, ATOSA, EZH2, BRIP1, EMP2, CENPF, SRPK2, NCAPG2, SMURF2, APPBP2, MGA, HSPB1, RPL10A, XPR1, ADNP, EVL, TMBIM6, PRLR, SCAF8, PGR,
ZBTB1, SLTM, MRPL13, LLGL2, DENND1A, ATP9A, RPS21, TCF25, CCNI, TCF12, TRPS1, SMARCC1, FAF1, IQANK1, NRG3, HSPA9, ANKRD17, PROC, PRC1, NFATC3, ITM2B, SH3BP5, DCAF7, MED13, TP53,
TLK1, PCBD2, AVL9, CCAR1, ELOF1, ARIH1, NRF1, DNAJC5, LDLRAD4, BTBD9, SYTL4, CUX1, RC3H2, MYOF, PRRC2C, MON2, NHSL1, UNK, RBM39, PTPRA, RPS29, KMT2A, N4BP2L2, GPHN, AHNAK,
KDM2A, RNF130, NUCKS1, KDELR1, FCHSD2, RC3H1, PDS5B, EXOC4, CUL5, SCAF11, RHOD, LGALS12, NRCAM, JMJD1C, LARGE1, ADCY1, SERPINA3, ARHGAP24, RXRA, CSDE1, PRR11, QRICH1, SDK1, FANCC, RPL37A,
GLE1, PMEPA1, CACNG4, RABGAP1L, USP8, NPAS3, PLCB4, KAZN, MPHOSPH8, RACK1, NBEAL1, BMP7, BCAS3, TRIM33, LRIG1, PKN2, CYBA, SETX, CELF1, LRP1B, ADAR, HSP90AA1, DLG1, SCUBE2, SRRM2,
GALNT6, SMC4, BAZ1A, RPL15, LMNB1, NAP1L1, RBM6, PIK3R1, MROH1, LY6E, HECTD1, MKI67, MSI2, SVIL, DIAPH1, AKAP9, HOOK2, HMGB1, TOP2A, CCND1, CHD6, TAB2, NCKAP5, SHANK2, XBP1,
SUMF1, DEK, ALCAM, SIN3A, GOLGB1, RPS19, CXXC5, KIF13A, ESR1, LDLR, SERPINA2, UBE4B, AGPAT3, LCOR, FLNB, HNRNPU, TMPRSS4, ATAD2, XIAP, LONRF2, MIS18BP1, GREB1, NRP1, TSC22D1, ASXL2,
SPIDR, TASOR2, CANX, MDM2, UBE2R2, HEATR6, APBB2, CREBBP, FMN1, NT5DC1, SQLE, ARID1B, VKORC1L1, MAN2A1, BAZ1B, HDLBP, EEF1D, GALNT15, AMZ1, RPL35, ARID1A, RPL13A, METTL16, CTSD, TRIP11,
REV3L, NCOA2, SLC39A6, ZRANB3, TRA2A, SPPL2A, SLC24A3, BRCA2, HLA-E, ARFGEF2, UBTF, SLC7A2, TAF15, NSMCE2, SET, ZMIZ1, GNA14, RPRD2, PPM1D, UVRAG, STIL, IMMP2L, CNOT4, NR2F2, RBL2

Gene set: MCF7 PANOBINOSTAT 10NM 24H
